Organism: Mus musculus
Source: Enrichr library Gene Perturbations from GEO
Set type: genes differentially expressed after knockdown, knockout, mutation or overexpression of the named gene
Resource: http://www.ncbi.nlm.nih.gov/geo/

Up-regulated or higher (246):
Ints6 Rpsa Ubb-ps Fkbp8 Tmsb4x Rpl37rt Rpl18 1200015M12Rik Hprt1 Gm5805 Sncg Gpx1 Slc22a17 Tubb3 Cope Ckb Rpl27 Malat1 Nsg1 Cox8a Acod1 Csrp1 Prdx5 Park7 Rps21
Psap Rpl13 Pcnp Ndufa11 C1qa Stmn3 S100a9 Nfkbia Vcp Rps15 Rps13 Mbnl2 Ppp1ca Serpine2 Rps20 Ndufa13 Rabac1 Dpysl2 Rpl34 Cntn1 Chchd2 Atp6v1f Pcsk1n LOC630855 Rpl35a
Rpl14-ps1 Slc3a2 Saa3 Chchd10 Cxcl2 Qdpr Fth1 Slc25a5 Kcnj10 AY036118 Tmem160 Rab6a Tsc22d1 LOC100503055 Aldoc Cox7a2l Gm19579 H2ac18 Ndufb11 Ptgds Hspa8 Rplp2 Pla2g7 H2bc13 Ndfip1
Ndufc1 Bcas1 Rplp0 Saraf Tmbim6 Ttr Tuba1a Sgk1 Camp Psg28 Mal Rps12 Fbxo2 Pomc Arln Arl3 Slc2a1 Gm6402 Mag Nefm H2az1 Gm10709 Rps2 Prg4 Rps26
Nefl Rpl38 Rps27a Laptm4a Anxa5 Eno2 Glul Grina Hint1 Arglu1 Hba-a2 Gfap Ndrg4 Actb Pdap1 Ranbp3l Iscu Rplp1 Gm12191 Mpo Srgn Igf2 Ywhag Cplx1 Ppp1r1a
Haghl Snrpd2 Acot7 Vtn Clu Rps19 Rps9 Atp1b1 Atp6v0c Uba52 Map1b Kcna1 Rpl27a Mt2 1200016E24RIK Rps15a Oaz1-ps Rps29 Mt1 Tpt1 Scand1 LOC100048552 Apoe S100a8 H2ac23
Calm2 Calb2 Rpl23 Rpl14 Prnp Gm8225 Cox5a Bsg Rpl12 Rps23 3930401B19Rik Lgmn Atp1a1 Morf4l1-ps1 Enpp2 Sem1 Pgam1 Cfl1 Rps16-ps2 Ucp1 Elob Sez6l2 Apod Cct7 Nedd8
Snx17 Pcna Rps7 Gm12508 Ppp1cc Fau Ranbp1 Klc1 Mbp Eif5a Tle5 Nnat Rpl39 Ca2 Cox14 Tcl1b3 Prelid1 Oaz1 Chil3 Ptges3 Uchl1 Slc13a4 Rpl15 Ccl3 Plekhb1
Bcan Rpl36a Ddit4 Rtn3 Srrm2 Ubl3 Lilrb4a Cnp Cox6c Cox6a1 Slc38a1 Mobp Vamp1 Mtm1 2700079J08Rik Rpl18a Scd2 Atp5mc3 Tspan13 Plp1 Rbp1 Rpl22l1 Snrpn Hbb-b1 Lcn2
Ngp Lamp1 Itm2c Snhg8 Rab3a Sdc4 Tuba1b Rps28 Ifi27l2a Gjb6 App Slfn4 Gatm Rpl36 Rps18-ps6 Il1b Igfbp2 Cpe Efhd2 Pin1 Slc6a20a

Down-regulated or lower (354):
2310065H11Rik, Loricrin, Abca8a, Acadm, Acta1, Acta2, Actc1, Actn2, Actn3, Adipoq, Adss1, Akap12, Akr1a1, Aldh1a1, Aldh2, Aldoa, Ank, Ankrd23, Anxa2, Ap2m1, Appl2, Aqp1, Asb2, Atp1b2, Atp2a1,
Atp5f1a, Atp5f1b, Atp5po, Atp6ap1, AU040972, AW549877, B2m, Bag3, Basp1, BB144871, BC052688, BC094435, Bex1, Bglap2, Bgn, Bnip3, Bpifa1, Bpifb1, Ca3, Ca8, Calca, Calm1, Calm4, Capn2, Capza2,
Casq1, Cav1, Cbr2, Ccng1, Ccni, Cd200, Cd24a, Cd74, Cd9, Ces1d, Cfd, Chmp1a, Chmp5, Cidea, Cisd3, Ckm, Ckmt2, Cmya5, Cnih1, Coch, Col1a1, Col1a2, Col3a1, Comp, Copa,
Coq8a, Cox6a2, Cox6b1, Cox7a1, Cox8b, Coxfa4, Crip1, Cs, Csde1, Ctsd, Ctsl, Cyb5a, Cyp2e1, Cyp2f2, Cytl1, Dad1, Dct, Ddb1, Diras2, Dmbt1, Dmkn, Dnaja1, Dnase1, Dpt, Drc12,
Dsp, Dstn, Dtx3, Dynlrb1, Dynlrb2, E2f5, Eef1a1, Eef1a2, Eif1, Eif2s3x, Eif4a2, Eif4g2, Emc3, Eno3, Ephx1, Fabp4, Fabp5, Fam25a, Fasn, Fgf13, Fhl1, Foxa1, Fstl1, Fxyd3, Fxyd6,
G6pdx, Gabarap, Gabra1, Gabra6, Gdf10, Gh, Ghitm, Gjb2, Cycs, Gm10335, Gm19313, GM3601, Gm4076, Gm6788, Gm8894, Gng3, Got1, Gp2, Gpm6a, Gpx3, Gsdme, Gsta4, Gstm5, Gsto1, Gstp1,
Gyg1, H19, H2-Eb1, Hadh, Hadha, Hadhb, Hax1, Hk2, Hmgn1, Hpcal1, Hrc, Hsp90ab1, Hspb6, Hspd1, Idh3g, Ifitm3, Igfbp4, Igfbp5, Igha, Igkv6-23, Itpr1, Klk7, Krt10, Krt14, Krt5,
Krt77, Krtdap, Ldb3, Ldha, Ldhb, Lgals1, Lipf, LOC100044627, Lpl, Ltf, Lum, Ly6a, Ly6e, Lyz1, Lyz2, Fez1, Mapk3, Mb, Mgp, Mknk2, Mpz, Msn, Mss51, Mt3, Muc5b,
Mxra8, Mybpc1, Mybpc2, Myh1, Myh2, Myh4, Myl1, Mylk4, Mylpf, Myo18a, Myom1, Myot, Myoz1, Myoz2, N28178, Naca, Nckap1, Ndufa3, Ndufa9, Ndufb3, Ndufs1, Ndufv3, Neat1, Neb, Nedd4,
Nefh, Nek9, Neurod1, Nexn, Nrep, Nupr1, Oat, Olfml3, Otos, Paip2, Parm1, Pcp2, Pcp4, Pdha1, Pdk4, Pebp1, Pfkm, Pgam2, Pglyrp1, Pgm2l1, Phpt1, Pik3cd, Pirt, Pkp1, Postn,
Ppib, Ppp3ca, Prl, Prune2, Psmb7, Pvalb, Pmp22, Pygm, Rack1, Reep5, Reg3g, Rgs10, Rgs4, Rnase4, Rpgrip1, Rpl10, Rpl19, Rpl3, Rpl3l, Rpl4, Rpl7a, Rps3, Rps3a1, Rps6-ps4, Rps8,
Ryr1, S100a1, S100a10, S100a11, Sar1b, Sbsn, Cd36, Scd1, Scg3, Scn11a, Scn2b, Sdha, Selenop, Selenow, Serpinb11, Serpinb6a, Serping1, Sh3bgrl3, Slc44a2, Smim13, Smpx, Snrnp27, Acat2, Sparc, Sparcl1,
Sptan1, Srl, Srsf5, Stmn1, Stmn2, Sucla2, Sulf2, Sumo2, Supt5, Tacc2, Tagln, Tcap, Tceal9, Tecr, Tff2, Thy1, Timm17a, Tma7, Tmbim1, Tmem176b, Tmem182, Tmem45b, Tmem50a, Tmod4, Tnnc2,
Tnni2, Tnnt3, Tpi1, Tpm1, Tpm2, Tprg1l, Trdn, Trim32, Trnp1, Tspyl4, Ttn, Txn1, Txnip, U2af2, Ubac1, Uqcrb, Uqcrc2, Uqcrfs1, Uqcrh, Vbp1, Vdac3, Wfdc18, Wfdc2, Ybx3, Ywhab,
Ywhah, Zbtb18, Zfa-ps, Zranb2

Gene list: Polg Mutation mouse GSE4866 sample 1515
Study: GSE4866
